# Pentamidine (isethionate)_HepG2/C3A

Organism: Homo sapiens
Source: Harmonizome dataset Tahoe Therapeutics Tahoe 100M Perturbation Atlas
Set type: drug perturbation
Association: gene-drug perturbation associations by differential expression of gene following drug perturbation
Measurement: gene expression by RNA-seq

Pentamidine (isethionate) perturbation in HepG2/C3A cell line (Tahoe Therapeutics)

Increased expression (100):
- RPS12 (ribosomal protein S12)
- HSP90AB1 (heat shock protein 90 alpha family class B member 1)
- HSP90B1 (heat shock protein 90 beta family member 1)
- RPS6 (ribosomal protein S6)
- RPL37A (ribosomal protein L37a)
- EIF3A (eukaryotic translation initiation factor 3 subunit A)
- B2M (beta-2-microglobulin)
- ELL2 (elongation factor for RNA polymerase II 2)
- JMJD1C (jumonji domain containing 1C)
- GBE1 (1,4-alpha-glucan branching enzyme 1)
- APOA2 (apolipoprotein A2)
- RPS17 (ribosomal protein S17)
- AKAP12 (A-kinase anchoring protein 12)
- RBM39 (RNA binding motif protein 39)
- RPL14 (ribosomal protein L14)
- VPS54 (VPS54 subunit of GARP complex)
- RPS19 (ribosomal protein S19)
- MAP4K4 (mitogen-activated protein kinase kinase kinase kinase 4)
- KTN1 (kinectin 1)
- RPS8 (ribosomal protein S8)
- SDC4 (syndecan 4)
- KDM3A (lysine demethylase 3A)
- RPS27A (ribosomal protein S27a)
- DDIT4 (DNA damage inducible transcript 4)
- MYO6 (myosin VI)
- RPL5 (ribosomal protein L5)
- BIRC6 (baculoviral IAP repeat containing 6)
- PLOD2 (procollagen-lysine,2-oxoglutarate 5-dioxygenase 2)
- NPM1 (nucleophosmin 1)
- GOLGA4 (golgin A4)
- SBF2 (SET binding factor 2)
- ITIH2 (inter-alpha-trypsin inhibitor heavy chain 2)
- RB1CC1 (RB1 inducible coiled-coil 1)
- RPL19 (ribosomal protein L19)
- ZNF292 (zinc finger protein 292)
- SRRM1 (serine and arginine repetitive matrix 1)
- PSMD14 (proteasome 26S subunit, non-ATPase 14)
- RSRC2 (arginine and serine rich coiled-coil 2)
- EML4 (EMAP like 4)
- DENND4A (DENN domain containing 4A)
- PPIG (peptidylprolyl isomerase G)
- RBM25 (RNA binding motif protein 25)
- HNRNPU (heterogeneous nuclear ribonucleoprotein U)
- RPS29 (ribosomal protein S29)
- KIF5B (kinesin family member 5B)
- ICAM1 (intercellular adhesion molecule 1)
- CCNY (cyclin Y)
- AFDN (afadin, adherens junction formation factor)
- OGA (O-GlcNAcase)
- CAMTA1 (calmodulin binding transcription activator 1)
- SLC20A1 (solute carrier family 20 member 1)
- TOP1 (DNA topoisomerase I)
- RPL37 (ribosomal protein L37)
- PTMA (prothymosin alpha)
- WTAP (WT1 associated protein)
- MDM2 (MDM2 proto-oncogene)
- TNRC6A (trinucleotide repeat containing adaptor 6A)
- RPS3 (ribosomal protein S3)
- PRRC2C (proline rich coiled-coil 2C)
- SET (SET nuclear proto-oncogene)
- SKP1 (S-phase kinase associated protein 1)
- ELF2 (E74 like ETS transcription factor 2)
- FMNL2 (formin like 2)
- MARCHF7 (membrane associated ring-CH-type finger 7)
- PTK2 (protein tyrosine kinase 2)
- RALGAPA2 (Ral GTPase activating protein catalytic subunit alpha 2)
- AKAP9 (A-kinase anchoring protein 9)
- MXI1 (MAX interactor 1, dimerization protein)
- HNRNPR (heterogeneous nuclear ribonucleoprotein R)
- TOMM20 (translocase of outer mitochondrial membrane 20)
- RTN4 (reticulon 4)
- RPL9 (ribosomal protein L9)
- PRAG1 (PEAK1 related, kinase-activating pseudokinase 1)
- RPL36 (ribosomal protein L36)
- IST1 (IST1 factor associated with ESCRT-III)
- HNRNPDL (heterogeneous nuclear ribonucleoprotein D like)
- MAP4K3 (mitogen-activated protein kinase kinase kinase kinase 3)
- DYRK1A (dual specificity tyrosine phosphorylation regulated kinase 1A)
- FBXO11 (F-box protein 11)
- PRPF40A (pre-mRNA processing factor 40A)
- ASXL1 (ASXL transcriptional regulator 1)
- ZFAND3 (zinc finger AN1-type containing 3)
- ZFC3H1 (zinc finger C3H1-type containing)
- MNAT1 (MNAT1 component of CDK activating kinase)
- NFAT5 (nuclear factor of activated T cells 5)
- OSBPL9 (oxysterol binding protein like 9)
- SPAG9 (sperm associated antigen 9)
- PABPC1 (poly(A) binding protein cytoplasmic 1)
- MYH9 (myosin heavy chain 9)
- ANKRD11 (ankyrin repeat domain 11)
- BCLAF1 (BCL2 associated transcription factor 1)
- EPS8 (EGFR pathway substrate 8, signaling adaptor)
- CARD16 (caspase recruitment domain family member 16)
- RPL36A (ribosomal protein L36a)
- MLLT10 (MLLT10 histone lysine methyltransferase DOT1L cofactor)
- KDM6A (lysine demethylase 6A)
- RPL38 (ribosomal protein L38)
- UBE3A (ubiquitin protein ligase E3A)
- CTNNB1 (catenin beta 1)
- NAP1L1 (nucleosome assembly protein 1 like 1)

Decreased expression (100):
- SERPINA1 (serpin family A member 1)
- FN1 (fibronectin 1)
- APOB (apolipoprotein B)
- SERPINA3 (serpin family A member 3)
- GAPDH (glyceraldehyde-3-phosphate dehydrogenase)
- GPC3 (glypican 3)
- EXT1 (exostosin glycosyltransferase 1)
- EHBP1 (EH domain binding protein 1)
- SERPINE1 (serpin family E member 1)
- LOC112694756 (uncharaterized LOC112694756)
- PTCHD4 (patched domain containing 4)
- ITGA2 (integrin subunit alpha 2)
- AHSG (alpha 2-HS glycoprotein)
- ITGAV (integrin subunit alpha V)
- SVIL (supervillin)
- CFB (complement factor B)
- DST (dystonin)
- GPC6 (glypican 6)
- RPLP0 (ribosomal protein lateral stalk subunit P0)
- IGF2 (insulin like growth factor 2)
- TIMP1 (TIMP metallopeptidase inhibitor 1)
- DOCK4 (dedicator of cytokinesis 4)
- OSBPL10 (oxysterol binding protein like 10)
- ENO1 (enolase 1)
- KYNU (kynureninase)
- MAML2 (mastermind like transcriptional coactivator 2)
- FTL (ferritin light chain)
- INTS6 (integrator complex subunit 6)
- CP (ceruloplasmin)
- PEG3 (paternally expressed 3)
- ZBTB20 (zinc finger and BTB domain containing 20)
- KLF6 (KLF transcription factor 6)
- HDAC4 (histone deacetylase 4)
- EGR1 (early growth response 1)
- CTSB (cathepsin B)
- GPAM (glycerol-3-phosphate acyltransferase, mitochondrial)
- LRMDA (leucine rich melanocyte differentiation associated)
- PTPRK (protein tyrosine phosphatase receptor type K)
- ARIH1 (ariadne RBR E3 ubiquitin protein ligase 1)
- FAT1 (FAT atypical cadherin 1)
- TNFSF14 (TNF superfamily member 14)
- ATXN1 (ataxin 1)
- FAM107B (family with sequence similarity 107 member B)
- ITPR2 (inositol 1,4,5-trisphosphate receptor type 2)
- ZFHX3 (zinc finger homeobox 3)
- NPAS2 (neuronal PAS domain protein 2)
- PHLDA1 (pleckstrin homology like domain family A member 1)
- TXNIP (thioredoxin interacting protein)
- TRAM1 (translocation associated membrane protein 1)
- TRIO (trio Rho guanine nucleotide exchange factor)
- RHOB (ras homolog family member B)
- ZBTB38 (zinc finger and BTB domain containing 38)
- TM4SF1 (transmembrane 4 L six family member 1)
- SNTB1 (syntrophin beta 1)
- NDRG1 (N-myc downstream regulated 1)
- GNB1 (G protein subunit beta 1)
- ATP11A (ATPase phospholipid transporting 11A)
- LMCD1 (LIM and cysteine rich domains 1)
- ROBO1 (roundabout guidance receptor 1)
- DNAH17 (dynein axonemal heavy chain 17)
- ITGA1 (integrin subunit alpha 1)
- PDGFB (platelet derived growth factor subunit B)
- ACYP2 (acylphosphatase 2)
- CAMK2N1 (calcium/calmodulin dependent protein kinase II inhibitor 1)
- SRGAP1 (SLIT-ROBO Rho GTPase activating protein 1)
- DNAH5 (dynein axonemal heavy chain 5)
- DDX17 (DEAD-box helicase 17)
- FBF1 (Fas binding factor 1)
- JUN (Jun proto-oncogene, AP-1 transcription factor subunit)
- MAN1A1 (mannosidase alpha class 1A member 1)
- LPGAT1 (lysophosphatidylglycerol acyltransferase 1)
- FARP1 (FERM, ARH/RhoGEF and pleckstrin domain protein 1)
- PKM (pyruvate kinase M1/2)
- TGFBI (transforming growth factor beta induced)
- PLEC (plectin)
- MFHAS1 (multifunctional ROCO family signaling regulator 1)
- HMGA1 (high mobility group AT-hook 1)
- VDAC1 (voltage dependent anion channel 1)
- H1-0 (H1.0 linker histone)
- RNF213 (ring finger protein 213)
- AFF4 (ALF transcription elongation factor 4)
- UBC (ubiquitin C)
- LIMS1 (LIM zinc finger domain containing 1)
- EIF2AK2 (eukaryotic translation initiation factor 2 alpha kinase 2)
- GALNT10 (polypeptide N-acetylgalactosaminyltransferase 10)
- GMDS (GDP-mannose 4,6-dehydratase)
- USP34 (ubiquitin specific peptidase 34)
- MARCKS (myristoylated alanine rich protein kinase C substrate)
- UBE2D2 (ubiquitin conjugating enzyme E2 D2)
- SLC16A3 (solute carrier family 16 member 3)
- PATJ (PATJ crumbs cell polarity complex component)
- GDF15 (growth differentiation factor 15)
- TF (transferrin)
- WDR1 (WD repeat domain 1)
- PRKCA (protein kinase C alpha)
- TGFBR2 (transforming growth factor beta receptor 2)
- EXOC4 (exocyst complex component 4)
- TMEM181 (transmembrane protein 181)
- P4HB (prolyl 4-hydroxylase subunit beta)
- PDHX (pyruvate dehydrogenase complex component X)
